# Cell-essential genes from a targeted transcription factor screen in U-937

Organism: Homo sapiens
Source: BioGRID ORCS
Library: Human Kinase Domain-Focused CRISPR Knockout Library (CRISPRn, knockout, Cas9)
Format: Pool, negative selection
Genes scored: 479
Analysis: Log2 Fold Change (L2FC)
Hit criterion: Score.1 (CRISPR Score (CS)) < -1.5
Study: Tarumoto Y (2018), PMID 29526696

this is not a genome-wide screen; the authors screened a targeted kinase domain library in AML versus non-AML cells

Hits (35):
- PLK1 (polo like kinase 1): CRISPR Score (CS) -7.22
- JAK3 (Janus kinase 3): CRISPR Score (CS) -6.07
- AURKB (aurora kinase B): CRISPR Score (CS) -5.9
- TRRAP (transformation/transcription domain associated protein): CRISPR Score (CS) -5.8
- CHEK1 (checkpoint kinase 1): CRISPR Score (CS) -4.88
- ATR (ATR checkpoint kinase): CRISPR Score (CS) -4.68
- CDK7 (cyclin dependent kinase 7): CRISPR Score (CS) -4.55
- CDK9 (cyclin dependent kinase 9): CRISPR Score (CS) -4.54
- PRP4K (pre-mRNA processing factor kinase PRP4K): CRISPR Score (CS) -4.25
- WNK1 (WNK lysine deficient protein kinase 1): CRISPR Score (CS) -4.19
- CDK11B (cyclin dependent kinase 11B): CRISPR Score (CS) -4.17
- TTK (TTK protein kinase): CRISPR Score (CS) -4.16
- CDK1 (cyclin dependent kinase 1): CRISPR Score (CS) -4.15
- PIK3R4 (phosphoinositide-3-kinase regulatory subunit 4): CRISPR Score (CS) -3.83
- BUB1B (BUB1 mitotic checkpoint serine/threonine kinase B): CRISPR Score (CS) -3.8
- PKMYT1 (protein kinase, membrane associated tyrosine/threonine 1): CRISPR Score (CS) -3.64
- MTOR (mechanistic target of rapamycin kinase): CRISPR Score (CS) -3.57
- BUB1 (BUB1 mitotic checkpoint serine/threonine kinase): CRISPR Score (CS) -2.81
- AURKA (aurora kinase A): CRISPR Score (CS) -2.75
- WEE1 (WEE1 G2 checkpoint kinase): CRISPR Score (CS) -2.75
- SCYL1 (SCY1 like pseudokinase 1): CRISPR Score (CS) -2.64
- CDK6 (cyclin dependent kinase 6): CRISPR Score (CS) -2.58
- CIT (citron rho-interacting serine/threonine kinase): CRISPR Score (CS) -2.57
- PLK4 (polo like kinase 4): CRISPR Score (CS) -2.53
- AK2 (adenylate kinase 2): CRISPR Score (CS) -2.47
- CDC7 (cell division cycle 7): CRISPR Score (CS) -2.3
- CSNK1A1 (casein kinase 1 alpha 1): CRISPR Score (CS) -2.16
- CDK12 (cyclin dependent kinase 12): CRISPR Score (CS) -2.15
- NRBP1 (nuclear receptor binding protein 1): CRISPR Score (CS) -2.06
- CDK3 (cyclin dependent kinase 3): CRISPR Score (CS) -2.01
- GAK (cyclin G associated kinase): CRISPR Score (CS) -1.84
- STK11 (serine/threonine kinase 11): CRISPR Score (CS) -1.83
- DYRK1A (dual specificity tyrosine phosphorylation regulated kinase 1A): CRISPR Score (CS) -1.61
- PLK2 (polo like kinase 2): CRISPR Score (CS) -1.59
- FGFR3 (fibroblast growth factor receptor 3): CRISPR Score (CS) -1.53

Cells: U-937 (Lymphoma Cell Line)
Setup: Timecourse, 12 Doublings
Phenotype: cell proliferation
